Organism: Homo sapiens
Source: Enrichr library LINCS L1000 Chem Pert
Set type: genes differentially expressed after treatment with a drug or compound
Resource: https://clue.io/

Up-regulated or higher (93):
ACKR3 ADAMTS1 AK4 ARL4C ARPP19 ATP1B1 ATP2B1 B4GALT5 BAG3 BCAT1 BCLAF1 CCL2 CCL20 CD74 CD93 CDC42 CHERP CHST15 CPE CSNK2A1 CXCL14 CXCL8 CYLD DCTN4 DEGS1
DUSP7 EPCAM FASTKD5 FOLR1 FOXJ3 GAS7 GCLC GLIPR1 GPRC5B GUCY1A1 HK1 HLA-DRA HLA-DRB1 HMOX1 HNRNPD HSPA1A HSPA6 ICAM1 IFNGR1 IGFBP3 IL6R IRF8 ITPR1 JUN KCTD12
LAMC2 LAPTM5 LUC7L3 MAP1B MCL1 MMP7 MYC NDRG1 NFIB NKX3-1 NRIP1 NTRK2 NUP58 ODC1 OGA PRNP PRP4K RAE1 RALGDS RANBP2 RBM48 RIOK3 RNMT RPIA SACS
SART3 SATB1 SDC4 SERPINB2 SH3YL1 SLC25A36 SLC2A1 SLC6A8 SPEN TACSTD2 TM9SF3 TMPRSS2 TRIO TXNIP UGDH XIST ZNF12 ZNF274

Down-regulated or lower (115):
- ACAA2 (acetyl-CoA acyltransferase 2)
- ACOT13 (acyl-CoA thioesterase 13)
- AGR2 (anterior gradient 2, protein disulphide isomerase family member)
- AMZ2 (archaelysin family metallopeptidase 2)
- ASF1B (anti-silencing function 1B histone chaperone)
- ATF5 (activating transcription factor 5)
- AURKB (aurora kinase B)
- BIRC5 (baculoviral IAP repeat containing 5)
- CADPS2 (calcium dependent secretion activator 2)
- CALR (calreticulin)
- CAST (calpastatin)
- CCN2 (cellular communication network factor 2)
- CD24 (CD24 molecule)
- CDC25B (cell division cycle 25B)
- CDK14 (cyclin dependent kinase 14)
- CDK4 (cyclin dependent kinase 4)
- CDKN3 (cyclin dependent kinase inhibitor 3)
- CEP15 (centrosomal protein 15)
- CEP55 (centrosomal protein 55)
- CHMP4A (charged multivesicular body protein 4A)
- CKS2 (CDC28 protein kinase regulatory subunit 2)
- COA3 (cytochrome c oxidase assembly factor 3)
- COL3A1 (collagen type III alpha 1 chain)
- COL5A2 (collagen type V alpha 2 chain)
- COMMD3 (COMM domain containing 3)
- COMMD4 (COMM domain containing 4)
- CPA3 (carboxypeptidase A3)
- CXCL12 (C-X-C motif chemokine ligand 12)
- CYCS (cytochrome c, somatic)
- DERA (deoxyribose-phosphate aldolase)
- DLGAP5 (DLG associated protein 5)
- DNAJC12 (DnaJ heat shock protein family (Hsp40) member C12)
- DNPH1 (2'-deoxynucleoside 5'-phosphate N-hydrolase 1)
- DZIP3 (DAZ interacting zinc finger protein 3)
- EBP (EBP cholestenol delta-isomerase)
- FBN1 (fibrillin 1)
- FN1 (fibronectin 1)
- FOCAD (focadhesin)
- FSTL1 (follistatin like 1)
- GALE (UDP-galactose-4-epimerase)
- GAMT (guanidinoacetate N-methyltransferase)
- GRAMD1B (GRAM domain containing 1B)
- H2AX (H2A.X variant histone)
- HDAC6 (histone deacetylase 6)
- HMGB3 (high mobility group box 3)
- HMMR (hyaluronan mediated motility receptor)
- HNMT (histamine N-methyltransferase)
- HPGD (15-hydroxyprostaglandin dehydrogenase)
- HSD17B11 (hydroxysteroid 17-beta dehydrogenase 11)
- ID1 (inhibitor of DNA binding 1)
- ID2 (inhibitor of DNA binding 2)
- ID3 (inhibitor of DNA binding 3)
- IFI35 (interferon induced protein 35)
- IFI44L (interferon induced protein 44 like)
- IFI6 (interferon alpha inducible protein 6)
- IFIT1 (interferon induced protein with tetratricopeptide repeats 1)
- IGFBP4 (insulin like growth factor binding protein 4)
- ISG15 (ISG15 ubiquitin like modifier)
- ITGAE (integrin subunit alpha E)
- ITM2A (integral membrane protein 2A)
- LSM4 (LSM4 homolog, U6 small nuclear RNA and mRNA degradation associated)
- LUM (lumican)
- MANSC1 (MANSC domain containing 1)
- MAP2K2 (mitogen-activated protein kinase kinase 2)
- MAPK13 (mitogen-activated protein kinase 13)
- MEA1 (male-enhanced antigen 1)
- MLPH (melanophilin)
- MRPL12 (mitochondrial ribosomal protein L12)
- MRPL23 (mitochondrial ribosomal protein L23)
- MRPS16 (mitochondrial ribosomal protein S16)
- MRPS33 (mitochondrial ribosomal protein S33)
- MSRB1 (methionine sulfoxide reductase B1)
- MUC5B (mucin 5B, oligomeric mucus/gel-forming)
- NDUFB1 (NADH:ubiquinone oxidoreductase subunit B1)
- NEBL (nebulette)
- OAS1 (2'-5'-oligoadenylate synthetase 1)
- PAFAH1B3 (platelet activating factor acetylhydrolase 1b catalytic subunit 3)
- PAPSS2 (3'-phosphoadenosine 5'-phosphosulfate synthase 2)
- PBK (PDZ binding kinase)
- PCLAF (PCNA clamp associated factor)
- PDGFD (platelet derived growth factor D)
- PHYH (phytanoyl-CoA 2-hydroxylase)
- PLAAT4 (phospholipase A and acyltransferase 4)
- POLR2L (RNA polymerase II, I and III subunit L)
- PRKD3 (protein kinase D3)
- PSRC1 (proline and serine rich coiled-coil 1)
- RABAC1 (Rab acceptor 1)
- RGS13 (regulator of G protein signaling 13)
- RNASEH2A (ribonuclease H2 subunit A)
- RPA3 (replication protein A3)
- RPS27L (ribosomal protein S27 like)
- SEPHS1 (selenophosphate synthetase 1)
- SLC25A11 (solute carrier family 25 member 11)
- SLC2A10 (solute carrier family 2 member 10)
- SMC4 (structural maintenance of chromosomes 4)
- STMN1 (stathmin 1)
- STRA13
- TAF10 (TATA-box binding protein associated factor 10)
- TFF3 (trefoil factor 3)
- TIMM8B (translocase of inner mitochondrial membrane 8 homolog B)
- TMSB15A (thymosin beta 15A)
- TNS3 (tensin 3)
- TOP2A (DNA topoisomerase II alpha)
- TOX (thymocyte selection associated high mobility group box)
- TP53I3 (tumor protein p53 inducible protein 3)
- TPSAB1 (tryptase alpha/beta 1)
- TPSB2 (tryptase beta 2)
- TRMT5 (tRNA methyltransferase 5)
- TSPAN8 (tetraspanin 8)
- TST (thiosulfate sulfurtransferase)
- UBE2S (ubiquitin conjugating enzyme E2 S)
- UCP2 (uncoupling protein 2)
- USP6NL (USP6 N-terminal like)
- WDR13 (WD repeat domain 13)
- ZWINT (ZW10 interacting kinetochore protein)

Set: LJP006 HCC515 24H-AT-7519-0.37
